# KDM2B KD MOUSE GSE40701 CREEDSID GENE 1745 DOWN

Organism: Mus musculus (genes given as human orthologs)
Source: ChEA3 benchmark signatures
Content: genes that go down after a single transcription factor is knocked out, knocked down or overexpressed (GEO study)

Genes (268):
MIR302D, ATG3, CNKSR2, AOAH, FABP7, CSF1, PMEL, DAB2, ID1, GABRA3, NSMAF, PMP22, ARHGEF26, IFIT2, MIR363, LGALS9, AXL, COCH, CYP1B1, DDT, KRT19, FRMD4B, PXDC1, SNTB1, SLC25A24,
SNX7, SULF1, SYT11, RND3, FIGN, ID3, AIM2, SNAI3, CLCA4, JAKMIP2, PLAC8, HIVEP2, LIX1, PAX6, CAPS2, PDGFA, ITM2A, CNN1, CDK14, SOX11, TBXT, PLXDC2, EFNB2, NES, IGFBP3,
GABRA1, HAS2, RCBTB1, SETDB2, SDC2, EEF1AKMT1, PIM2, RBBP6, HMGCLL1, PDZRN3, RRAGB, IRS1, SYCP1, MCTS2, BST1, THBS1, GAP43, SEMA3E, FJX1, CACHD1, BIN1, FST, DNMT3B, KDM2B, POF1B,
BOLA3, CCN2, GALNT3, ANXA1, GATM, PLA2G4A, SEMA3C, PTGS2, TSPAN6, PTPN13, ANTXR2, ADK, EIF1, WLS, KCNH8, RUNX1, MC5R, VGLL3, RHOBTB3, JUN, SUSD2, LRP2, AP1M2, IGF2, FAM185A,
ANO3, NAA50, EGR1, GRIA3, FGFR2, DEFA3, IRGM, SH3GL2, CALD1, RPL10L, ENPP2, GBP2, ADGRL2, STX3, RASSF9, MAL2, KBTBD7, BMP1, CD109, GTPBP8, BMP2, SP110, TAGLN, PDLIM3, MYCN,
MIR302B, BCL11A, UNC5B, CYYR1, ESRP1, CCND2, PARP8, SLC35A5, GULP1, CRIM1, PREX2, NRK, UPRT, SERPINB9, ERAP1, TMEM92, NEUROD1, GALNT14, TC2N, NRP1, SLC39A1, TNC, CALML4, FERMT1, CABIN1,
INHBA, ECM1, SACK1B, TLCD1, ZDHHC23, EFNA5, CDH2, LXN, TPP2, PDE3B, EPHA1, SLC40A1, NNAT, GALNT7, KRT8, CAV2, POU3F1, WNT5A, TACSTD2, DAPP1, GLI3, CCL3, NAA11, UFSP1, RXRG,
ZYX, BOLL, SSBP2, NETO2, SETBP1, RNF128, CDK6, WT1, GJA1, APP, SLC35D1, TEK, FSD1L, MIR302A, ABHD10, PHLDB2, SEPTIN14, IL13RA1, ATP10A, ROBO2, CENPQ, CCNO, CHMP1B, SEMA6A, DPPA2,
CD44, SFN, ST6GAL2, ARHGEF5, PARVA, MYL9, ITGA1, KRT17, GTF3C6, KRT18, NBEA, TRIM36, ROR1, DUSP4, CAV1, PRSS23, S100A6, NPNT, FBP1, CCN1, PRKD1, MRC1, TPK1, RNF217, TRIM44,
DPPA3, CPB2, LIN28B, QTRT2, BBX, CYSLTR1, LPAR6, CD24, HS6ST2, PEG3, PRTG, LPAR4, ARAP2, PERP, GSAP, FOXI3, TMEM69, ACTA2, DPPA4, TPM1, GPX2, NEXN, ZBBX, ANXA3, ZEB2,
COX20, TGFB2, ARG2, DHPS, HMGA2, SNORD53, PCDH18, VRTN, NRP2, EFEMP1, RRAGD, LOX, ATP6V1A, LYPD6, UBTFL1, MIR302C, IGFBP7, TBX20
